CPC006 AGS 6H-piplartine-10.0
Homo sapiens, Enrichr library LINCS L1000 Chem Pert

Set type: genes differentially expressed after treatment with a drug or compound
Resource: https://clue.io/

Up-regulated or higher (179):
A4GALT AAGAB AASS ABI2 ACSBG1 ADH5 AGO2 AKAP8L ALG12 APIP AQP1 ASPH ASRGL1 ATP2A3 ATP8B2 ATXN2L AURKA BBLN BRD3OS BRWD1 BTBD7 BTD C11orf71 C5 C6orf62
CALM3 CAPN10 CBLL1 CCDC144A CCDC59 CCHCR1 CCL25 CCNC CCND2 CCR1 CEND1 CEP68 CEP76 CETN1 CHD8 CHML CLN8 CLU COPS8 CPD DBI DCLK1 DCN DDX4 DENND6B
DERA DICER1 DKFZP434A062 DUSP6 EDAR EDEM2 EI24 ELAC2 ELF5 ELP3 ENSA ENTREP3 EPS8L1 ETHE1 FBXO9 FOSL2 FOXC2 GJB3 GRIK1 GTF2H2B GYG2 HDGFL3 HERC6 HNF4G HNRNPA3
HSP90B1 HSPH1 HUNK HUS1 IBTK IER3IP1 IFI44L IGFBP1 IGHM IL13RA1 IL22RA1 IPO13 IQCH ISG20L2 ITGA2 ITGA5 ITGB5 KATNA1 KCNMA1 KDM4A KNG1 KRT6A LAP3 LILRA2 LINC00588
LMO4 LOX LOXL3 LSM14A LY75 MARS1 MBNL1 MDN1 MEAK7 MELK MIA2 MLNR MSX1 NEU2 NEUROG3 NFIB NOP16 NPBWR2 NPEPL1 NPRL3 NPTN NPTX1 NR0B1 NR0B2 NR2E3
NR4A2 NREP ODR4 OR10H2 P2RX5 P4HA2 PHACTR1 PHGDH PKLR PLCE1 PPFIBP2 PPIA PPP2R5D PRCP PRG4 PRPF18 PTK2B PTMA PVR RAD50 RASA1 REEP4 REG1CP RPA1 RPAIN
RREB1 RTCB SH3BP5 SLC19A4P SLC27A3 SOS2 SOX11 ST8SIA3 STUM SUV39H1 SYNGR3 TAF1A TBC1D1 TCF12 TCP10L3 TGM2 TRIB3 UBE2C UBE3B UBQLN2 UTP14A WASHC3 WNT7A WSB2 XBP1
ZFAND5 ZKSCAN5 ZNF10 ZNF586

Down-regulated or lower (80):
- ACHE (acetylcholinesterase (Yt blood group))
- ACO2 (aconitase 2)
- ADAMTS7 (ADAM metallopeptidase with thrombospondin type 1 motif 7)
- ADGRB3 (adhesion G protein-coupled receptor B3)
- AKR1A1 (aldo-keto reductase family 1 member A1)
- AKR1C1 (aldo-keto reductase family 1 member C1)
- ALDOA (aldolase, fructose-bisphosphate A)
- ALOX5 (arachidonate 5-lipoxygenase)
- AMACR (alpha-methylacyl-CoA racemase)
- ARID3B (AT-rich interaction domain 3B)
- ARID5B (AT-rich interaction domain 5B)
- ASF1B (anti-silencing function 1B histone chaperone)
- ASGR2 (asialoglycoprotein receptor 2)
- ATF7IP (activating transcription factor 7 interacting protein)
- ATXN2 (ataxin 2)
- BHLHE40 (basic helix-loop-helix family member e40)
- CALR (calreticulin)
- CALU (calumenin)
- CCL5 (C-C motif chemokine ligand 5)
- CCNB1 (cyclin B1)
- CCT8L2 (chaperonin containing TCP1 subunit 8 like 2)
- CD209 (CD209 molecule)
- CENPM (centromere protein M)
- CGREF1 (cell growth regulator with EF-hand domain 1)
- CHD7 (chromodomain helicase DNA binding protein 7)
- CHD9 (chromodomain helicase DNA binding protein 9)
- CHST7 (carbohydrate sulfotransferase 7)
- CLEC1B (C-type lectin domain family 1 member B)
- COPS5 (COP9 signalosome subunit 5)
- CRYZ (crystallin zeta)
- CYB5B (cytochrome b5 type B)
- CYFIP2 (cytoplasmic FMR1 interacting protein 2)
- CYTL1 (cytokine like 1)
- DDX17 (DEAD-box helicase 17)
- DENR (density regulated re-initiation and release factor)
- DHX38 (DEAH-box helicase 38)
- DIP2A (DIP2 acetate--CoA ligase A)
- DOCK9 (dedicator of cytokinesis 9)
- DSC3 (desmocollin 3)
- EVA1B (eva-1 homolog B)
- EVI2A (ecotropic viral integration site 2A)
- EYA2 (EYA transcriptional coactivator and phosphatase 2)
- FAIM (Fas apoptotic inhibitory molecule)
- FASTKD2 (FASTK mitochondrial RNA regulator 2)
- FFAR2 (free fatty acid receptor 2)
- GAA (alpha glucosidase)
- GABRA4 (gamma-aminobutyric acid type A receptor subunit alpha4)
- GNAI3 (G protein subunit alpha i3)
- GPR88 (G protein-coupled receptor 88)
- GRAMD1C (GRAM domain containing 1C)
- HLA-DMA (major histocompatibility complex, class II, DM alpha)
- HMGA2 (high mobility group AT-hook 2)
- HNF4A (hepatocyte nuclear factor 4 alpha)
- HNRNPUL1 (heterogeneous nuclear ribonucleoprotein U like 1)
- HRC (histidine rich calcium binding protein)
- HTRA1 (HtrA serine peptidase 1)
- JADE2 (jade family PHD finger 2)
- KAZN (kazrin, periplakin interacting protein)
- KIF14 (kinesin family member 14)
- L1TD1 (LINE1 type transposase domain containing 1)
- LPGAT1 (lysophosphatidylglycerol acyltransferase 1)
- NMT1 (N-myristoyltransferase 1)
- NPRL2 (NPR2 like, GATOR1 complex subunit)
- NUDT7 (nudix hydrolase 7)
- PALLD (palladin, cytoskeletal associated protein)
- PCM1 (pericentriolar material 1)
- PHKG2 (phosphorylase kinase catalytic subunit gamma 2)
- PIK3R4 (phosphoinositide-3-kinase regulatory subunit 4)
- PPIA (peptidylprolyl isomerase A)
- PRSS23 (serine protease 23)
- PTPRK (protein tyrosine phosphatase receptor type K)
- RAC2 (Rac family small GTPase 2)
- RPS6KA1 (ribosomal protein S6 kinase A1)
- RXYLT1 (ribitol xylosyltransferase 1)
- SESN1 (sestrin 1)
- SMNDC1 (survival motor neuron domain containing 1)
- STAT3 (signal transducer and activator of transcription 3)
- STAT5B (signal transducer and activator of transcription 5B)
- SYNE2 (spectrin repeat containing nuclear envelope protein 2)
- TNFRSF4 (TNF receptor superfamily member 4)
